# AB-70-GR31_0.1uM

Organism: Homo sapiens
Source: Harmonizome dataset NIBR DRUG-seq U2OS MoA Box Gene Expression Profiles
Set type: drug perturbation
Association: gene-drug perturbation associations by differential expression of gene following drug perturbation
Measurement: gene expression by RNA-seq

Dose=0.1uM, Alitretinoin, ABCA1 Expression Enhancers;Retinoid RAR Agonists;Retinoid RXR Agonists targeting ABCA1, RARA, RXRA (Novartis, 449171)

Increased expression (20):
- FKBP1A (FKBP prolyl isomerase 1A)
- HMGA1 (high mobility group AT-hook 1)
- KRT8 (keratin 8)
- NDUFA11 (NADH:ubiquinone oxidoreductase subunit A11)
- KRT18 (keratin 18)
- TIMP1 (TIMP metallopeptidase inhibitor 1)
- TGM2 (transglutaminase 2)
- BOP1 (BOP1 ribosomal biogenesis factor)
- RPL37A (ribosomal protein L37a)
- C12orf57 (chromosome 12 open reading frame 57)
- ROMO1 (reactive oxygen species modulator 1)
- MFSD2B (MFSD2 lysolipid transporter B, sphingolipid)
- ATOX1 (antioxidant 1 copper chaperone)
- SRMS (src-related kinase lacking C-terminal regulatory tyrosine and N-terminal myristylation sites)
- SERP1 (stress associated endoplasmic reticulum protein 1)
- ZNRD2 (zinc ribbon domain containing 2)
- S100A6 (S100 calcium binding protein A6)
- NDUFB10 (NADH:ubiquinone oxidoreductase subunit B10)
- UQCC3 (ubiquinol-cytochrome c reductase complex assembly factor 3)
- ABHD14B (abhydrolase domain containing 14B)

Decreased expression (18):
- DHRS2 (dehydrogenase/reductase 2)
- OIP5 (Opa interacting protein 5)
- ZNF394 (zinc finger protein 394)
- YBX1 (Y-box binding protein 1)
- RBMX2 (RNA binding motif protein X-linked 2)
- HMOX1 (heme oxygenase 1)
- CCDC167 (coiled-coil domain containing 167)
- MRFAP1 (Morf4 family associated protein 1)
- DPH3 (diphthamide biosynthesis 3)
- LRRC58 (leucine rich repeat containing 58)
- ACTG1 (actin gamma 1)
- UBE2D4 (ubiquitin conjugating enzyme E2 D4)
- VMP1 (vacuole membrane protein 1)
- RPAP1 (RNA polymerase II associated protein 1)
- FTH1 (ferritin heavy chain 1)
- UBE2V2 (ubiquitin conjugating enzyme E2 V2)
- NME1-NME2 (NME1-NME2 readthrough)
- CYB5A (cytochrome b5 type A)

Link: https://pubchem.ncbi.nlm.nih.gov/compound/449171
